Organism: Homo sapiens
Source: Enrichr library LINCS L1000 Chem Pert
Set type: genes differentially expressed after treatment with a drug or compound
Resource: https://clue.io/

Up-regulated or higher (37):
- CCL20 (C-C motif chemokine ligand 20)
- ADCY2 (adenylate cyclase 2)
- SIK1 (salt inducible kinase 1)
- PCK1 (phosphoenolpyruvate carboxykinase 1)
- DUSP4 (dual specificity phosphatase 4)
- FKBP1B (FKBP prolyl isomerase 1B)
- DDIT4 (DNA damage inducible transcript 4)
- MX1 (MX dynamin like GTPase 1)
- FADS3 (fatty acid desaturase 3)
- CHN1 (chimerin 1)
- NKX3-1 (NK3 homeobox 1)
- TSPAN13 (tetraspanin 13)
- CFB (complement factor B)
- NFKBIA (NFKB inhibitor alpha)
- MT1E (metallothionein 1E)
- REG1A (regenerating family member 1 alpha)
- TLCD3A (TLC domain containing 3A)
- AZGP1 (alpha-2-glycoprotein 1, zinc-binding)
- HLA-G (major histocompatibility complex, class I, G)
- REG3A (regenerating family member 3 alpha)
- IGFBP2 (insulin like growth factor binding protein 2)
- SLC39A14 (solute carrier family 39 member 14)
- SMAD1 (SMAD family member 1)
- STC2 (stanniocalcin 2)
- BZW2 (basic leucine zipper and W2 domains 2)
- CCL2 (C-C motif chemokine ligand 2)
- MT1G (metallothionein 1G)
- SERPINE2 (serpin family E member 2)
- ZNF395 (zinc finger protein 395)
- CHST15 (carbohydrate sulfotransferase 15)
- MT1F (metallothionein 1F)
- NUCB1 (nucleobindin 1)
- SIAH2 (siah E3 ubiquitin protein ligase 2)
- FHL1 (four and a half LIM domains 1)
- IL13RA2 (interleukin 13 receptor subunit alpha 2)
- CCND1 (cyclin D1)
- LRIG1 (leucine rich repeats and immunoglobulin like domains 1)

Down-regulated or lower (29):
AFF1 AQP3 AURKA CASP2 CCNA2 CCNE2 CCNF CD58 COL1A1 COL6A3 CST1 CXCL14 DEFB1 HK2 ID2 IGHD LPAR1 LXN MAFB NRIP3 PLK1 PROM1 QPRT SLIT2 SMPDL3A
SNAP25 UBE2C ZBTB20 ZIC1

Set: LJP005 SKBR3 3H-CYT387-3.33
